CPC017 A549 6H-jte 907-10.0
Homo sapiens, Enrichr library LINCS L1000 Chem Pert

Set type: genes differentially expressed after treatment with a drug or compound
Resource: https://clue.io/

Up-regulated or higher (44):
- ACTL8 (actin like 8)
- ALDH6A1 (aldehyde dehydrogenase 6 family member A1)
- ARPC4 (actin related protein 2/3 complex subunit 4)
- ASB4 (ankyrin repeat and SOCS box containing 4)
- ASMTL-AS1 (ASMTL antisense RNA 1)
- ASRGL1 (asparaginase and isoaspartyl peptidase 1)
- ATF7IP (activating transcription factor 7 interacting protein)
- B4GALT1 (beta-1,4-galactosyltransferase 1)
- BCR (BCR activator of RhoGEF and GTPase)
- BIRC5 (baculoviral IAP repeat containing 5)
- BRCA2 (BRCA2 DNA repair associated)
- C2CD5 (C2 calcium dependent domain containing 5)
- C5 (complement C5)
- CAPN10 (calpain 10)
- CASP10 (caspase 10)
- CBLL1 (Cbl proto-oncogene like 1)
- CCL25 (C-C motif chemokine ligand 25)
- CDH3 (cadherin 3)
- CDHR1 (cadherin related family member 1)
- CEP104 (centrosomal protein 104)
- CEP85 (centrosomal protein 85)
- CMPK1 (cytidine/uridine monophosphate kinase 1)
- CPNE3 (copine 3)
- CYP1A2 (cytochrome P450 family 1 subfamily A member 2)
- DENR (density regulated re-initiation and release factor)
- DHX9 (DExH-box helicase 9)
- DNASE2 (deoxyribonuclease 2, lysosomal)
- ERC2 (ELKS/RAB6-interacting/CAST family member 2)
- ERLIN1 (ER lipid raft associated 1)
- GDI2 (GDP dissociation inhibitor 2)
- GPR31 (G protein-coupled receptor 31)
- GRID2 (glutamate ionotropic receptor delta type subunit 2)
- LIMCH1 (LIM and calponin homology domains 1)
- PLP1 (proteolipid protein 1)
- PLS3 (plastin 3)
- PLXNA1 (plexin A1)
- RFX1 (regulatory factor X1)
- RRN3 (RNA polymerase I transcription factor RRN3)
- SIKE1 (suppressor of IKBKE 1)
- SLC22A1 (solute carrier family 22 member 1)
- SLC30A10 (solute carrier family 30 member 10)
- SNCA (synuclein alpha)
- SSTR3 (somatostatin receptor 3)
- UTP25 (UTP25 small subunit processome component)

Down-regulated or lower (47):
EAF2 ZKSCAN5 CDC14B ITPR1 ADGRE5 KLHL20 ZXDB NRG1 ESR1 BBS4 HTR2C ARID4A DPY19L2P2 PPP1R12B NRIP3 KLF9 MLEC ITCH ERLIN1 ZSCAN5A USP15 DNPH1 UBE3C HTR3A XBP1
POLR2E KNOP1 ZSWIM1 IL16 IFT74 CRIPT HUNK ZXDC IGF1R ID4 PHKA1 HFE AMDHD2 CASC3 ZSCAN2 DCAF11 ZWILCH YRDC ZWINT MELK CNOT6 CAMK2G
